Organism: Mus musculus
Source: Enrichr library RNAseq Automatic GEO Signatures Mouse
Set type: genes differentially expressed between conditions of a GEO RNA-seq study

Up-regulated or higher (250):
Gpt, Adgrb3, Otulinl, Crtc2, Fads1, Fbxo46, Sptbn2, Xlr3b, Ift80, Iho1, Fam135a, Slc7a2, Slc18b1, Lair1, Ppp1ccb, Stat4, Afmid, Casp3, Zfp36l1, Arhgef39, 9930111J21Rik1, Tab2, Prss3b, Tmem120b, Map3k9,
Prlr, Rara, Mob3a, Med30, Cpap, Ssbp3, Zyx, Gpr35, Stk26, Cpeb3, Tbc1d10c, Msi1, Mtfr2, Vezf1, Gm12397, Med17, RP23-281F13.1, Plp1, Il10ra, Tspyl3, Dqx1, Flywch1, Nacad, Top3a, Acot7,
Zfp518b, Gm4366, Pxylp1, Pabir2, Gm15501, Alpk1, Itpripl1, Prmt2ip, Gm12070, Banp, Cbarp, Nnat, Trappc1, Hip1r, Hmox2, Gas2, Traf4, Junb, Hnrnph3, Mtbp, Taf1c, Zcwpw1, Leap2, Tex9, Gimap7,
Saysd1, Dynlt1f, Tmem216, Ptcd1, Plekhm1, Zfp182, Vash1, Ugt3a1, Pde6d, Usp22, Plin4, Tulp3, Kcns1, Syde2, Haus1, Rasgef1b, Zfp811, Arhgap6, Tex14, Braf, Ntrk2, Gas2l3, Gm2531, Camk2g, Rhbdl3,
Kifc5b, Ada, Zbtb7a, Naa35, H1f0, Tiam1, Gm37102, Cblif, Kalrn, Rnf167, Lzts2, Xlr4a, Cert1, Nsd2, Tnfsf10, Gm10443, Cfap251, Gm527, Psmc3ip, Mfap1b, Eepd1, Btg3, Lrtm3, Phf21a, Prkra,
Pias4, Stau1, Zfp78, Cabcoco1, Stap2, Vamp5, Prim2, Zbed6, Gatm, Farp1, Arsg, Cep162, Slc19a1, Trps1, Gon4l, Spn, Igsf9, Ect2, Gbp7, Sertad3, Inpp5a, Pi4k2a, Tfdp2, Med12l, 2700099C18Rik,
Slc6a18, Proser2, Tbkbp1, Wdr83, Gfus, Il17f, Gm5113, Hdac6, Zfp653, Mybl2, Fbxo6, C1galt1, Hmgxb4, Pogz, Spice1, Pxn, Mllt3, Acbd4, Sfxn4, A630010A05Rik, Eif3j1, Dipk1b, Blcap, Prokr1, Habp4,
Epha2, Tspan2, St6galnac6, Lrrc8e, Gapdh-ps16, Prkcz2, Spo11, Clcf1, Tead2, Tsen34, Rnf8, Mmd, Nfkbia, Plxnd1, Tnc, AI429214, Sack1g, Tcf19, Capza1, Comtd1, Slain1, Plagl2, Pcdhb22, Wdr90, Eng,
Actr5, Plaat3, Cemip2, Gm20605, Gm10638, Eno2, Matcap2, Cr2, Myh8, Zmym3, Gm9830, H2ac25, Tmem245, Kcna3, Mlxip, Gm3055, Fam117b, Plce1, Zfp513, Ptcra, Zfp574, Gm5537, Zfp446, Brca2, Cenpe,
Grap2, Crx, H2ac19, Alms1, Rnf144a, Patj, Nrarp, Acd, Rpl36a-ps2, Smagp, Sord, Gm3755, Amigo2, Otud1, BC030499, Marcksl1, Napepld, Ccdc163, Hus1, Carmil3, Rpl3-ps1, Insr, Pmf1, Pold1, Tfpi

Down-regulated or lower (250):
4930512M02Rik, 4930590J08Rik, Acat1, Acot2, Adamts20, Afg3l1, AK010878, Aldh1a3, Alkbh4, Apbb1ip, Atg7, AW822252, BC003331, Bet1, Bhlhe41, Bloc1s6, Bptf, Calr, Camk2d, Capza1-ps1, Cd52, Cd74, Cd79a, Cdc42bpa, Commd8,
Coq8a, Cox15, Cst3, Ctsd, Ctsh, Ctss, Cutc, Cyren, Dcaf17, Ddost, Dhrs7, Dlx6, Dnajb2, Dnajc3, Dpp7, Dst, Dusp6, Dvl3, Eif3j2, Eif5, Eloc, Entpd4b, Erp44, F830016B08Rik, Fbxo30,
Ferry3, Fkbp11, Fkbp2, Flcn, Fmnl2, Fndc10, Galnt10, Gba1, Gbp6, Gcsh, Gm10163, Gm11225, Gm14288, Gm14295, Gm14388, Gm15039, Gm15042, GM15662, Gm15793, Gm2619, Gm2635, Gm29013, Gm2a, Gm42715, Gm4924,
Gm5541, Gm5641, Gm5884, Gm7389, Gm9443, Golga1, Golt1b, Gpx3, Gtf2h5, Gtpbp4, H2-Aa, H2-Ab1, H2-Eb1, H2af-ps2, H2bc23, Hsp90b1, Hspa1l, Hspa5, Ighg1, Ighj3, Ighv1-12, Ighv1-34, Ighv1-42, Ighv1-5, Ighv1-84,
Ighv2-2, Ighv2-6, Ighv2-9-1, Ighv3-8, Ighv5-16, Ighv5-17, Ighv5-9, Ighv6-6, Ighv7-3, Ighv7-4, Ighv8-5, Igkc, Igkv1-110, Igkv1-117, Igkv1-122, Igkv1-133, Igkv1-88, Igkv1-99, Igkv10-94, Igkv10-96, Igkv11-125, Igkv12-41, Igkv12-44, Igkv14-111, Igkv15-103,
Igkv16-104, Igkv2-112, Igkv2-137, Igkv3-12, Igkv4-53, Igkv4-55, Igkv4-59, Igkv4-63, Igkv4-68, Igkv4-70, Igkv4-72, Igkv4-74, Igkv4-80, Igkv4-86, Igkv5-39, Igkv5-43, Igkv5-48, Igkv6-13, Igkv6-14, Igkv6-15, Igkv6-20, Igkv6-23, Igkv6-32, Igkv8-16, Igkv8-21,
Igkv8-24, Igkv8-27, Igkv8-30, Igkv9-120, Igkv9-124, Isoc2a, Jazf1, Kcnab2, Lamtor3, Lars2, Lrpap1, Lrrc56, Lrrc8a, Lsm3, Magi2, Map7d2, Mfap1a, Mgll, Mmachc, Mrpl17, Mrps33, Mtrnr2l7, Myo1h, Nlrp9c, Nucb2,
Nxn, Parp12, Pcyox1l, Pdia6, Pecr, Pex2, Phkg1, Pnpla3, Ppib, Ppt1, Prdx4, Prss16, Ptgs1, Ptpre, Pts, Pycr3, Rab39b, Rad52, Rassf6, Rbm3, Rbmx, Rcn1, Rchy1, Rgs9bp, Rit1,
Rrp36, Scn3a, Sde2, Sdf2l1, Sec11a, Selenom, Serf2, Shc1, Sil1, Slc30a7, Slc35a5, Slc39a2, Slc39a6, Slc4a7, Sntb2, Srp68, Ssr4, Stt3a, Stx18, Tbc1d24, Tbcb, Tmem230, Tmem41a, Tmem51, Tram1,
Trmt10a, Trmt44, Tsacc, Ttbk2, Ube2n, Ube2w, Unc5c, Usp17la, Vcp-rs, Washc2, Wdr26, Wdr45b, Wrap73, Wwox, Xylt1, Zc3h12c, Zcchc17, Zcchc24, Zdhhc16, Zfp143, Zfp560, Zfp566, Zfp672, Zfp963, Zswim7

Set: Humoral Non-Canonical Poly Tent5C GSE132883 1
Study: GSE132883
